# SB-203580-6915

Organism: Homo sapiens
Source: Harmonizome dataset CMAP Signatures of Differentially Expressed Genes for Small Molecules
Set type: small molecule perturbation
Association: gene-small molecule associations by differential expression of gene following small molecule perturbation
Measurement: gene expression by microarray

Increased expression (100):
- ADGRA3 (adhesion G protein-coupled receptor A3)
- AFG2B (AAA ATPase AFG2B)
- ANKRD12 (ankyrin repeat domain 12)
- ANKRD26 (ankyrin repeat domain 26)
- APP (amyloid beta precursor protein)
- ARFGAP3 (ARF GTPase activating protein 3)
- ARMC9 (armadillo repeat containing 9)
- ARNT (aryl hydrocarbon receptor nuclear translocator)
- ATM (ATM serine/threonine kinase)
- ATRX (ATRX chromatin remodeler)
- BCL2L11 (BCL2 like 11)
- CCDC88C (coiled-coil and HOOK domain protein 88C)
- CCDC93 (CCC complex scaffolding subunit CCDC93)
- CCNG2 (cyclin G2)
- CD2AP (CD2 associated protein)
- CD58 (CD58 molecule)
- CHST7 (carbohydrate sulfotransferase 7)
- CITED2 (Cbp/p300 interacting transactivator with ED-rich tail 2)
- CRTC1 (CREB regulated transcription coactivator 1)
- CUL3 (cullin 3)
- CYFIP1 (cytoplasmic FMR1 interacting protein 1)
- DCAF13 (DDB1 and CUL4 associated factor 13)
- DOCK9 (dedicator of cytokinesis 9)
- DYNC2I1 (dynein 2 intermediate chain 1)
- EGR3 (early growth response 3)
- ELOVL2 (ELOVL fatty acid elongase 2)
- FAM149B1 (family with sequence similarity 149 member B1)
- FAM168A (family with sequence similarity 168 member A)
- FBXL4 (F-box and leucine rich repeat protein 4)
- GADD45A (growth arrest and DNA damage inducible alpha)
- GLS (glutaminase)
- GPR153 (G protein-coupled receptor 153)
- HDAC4 (histone deacetylase 4)
- HDAC7 (histone deacetylase 7)
- HPSE (heparanase)
- IMPACT (impact RWD domain protein)
- ITGB5 (integrin subunit beta 5)
- KCNH2 (potassium voltage-gated channel subfamily H member 2)
- KCTD13 (potassium channel tetramerization domain containing 13)
- KIF16B (kinesin family member 16B)
- LDAH (lipid droplet associated hydrolase)
- LRRFIP1 (LRR binding FLII interacting protein 1)
- MALT1 (MALT1 paracaspase)
- MAN1A1 (mannosidase alpha class 1A member 1)
- MAPKBP1 (mitogen-activated protein kinase binding protein 1)
- MED13L (mediator complex subunit 13L)
- MRC2 (mannose receptor C-type 2)
- MTCL1 (microtubule crosslinking factor 1)
- MTM1 (myotubularin 1)
- MYO1B (myosin IB)
- NCKAP1 (NCK associated protein 1)
- NEDD9 (neural precursor cell expressed, developmentally down-regulated 9)
- NPY1R (neuropeptide Y receptor Y1)
- NUP62CL (nucleoporin 62 C-terminal like)
- OBI1 (ORC ubiquitin ligase 1)
- OXTR (oxytocin receptor)
- PCBP4 (poly(rC) binding protein 4)
- PCNX4 (pecanex 4)
- PDS5B (PDS5 cohesin associated factor B)
- PER3 (period circadian regulator 3)
- PHKA2 (phosphorylase kinase regulatory subunit alpha 2)
- PPFIA3 (PPFI scaffold protein A3)
- PPWD1 (peptidylprolyl isomerase domain and WD repeat containing 1)
- PRDX2 (peroxiredoxin 2)
- PTCH1 (patched 1)
- PTPN13 (protein tyrosine phosphatase non-receptor type 13)
- PTPRF (protein tyrosine phosphatase receptor type F)
- PTPRG (protein tyrosine phosphatase receptor type G)
- RAB28 (RAB28, member RAS oncogene family)
- RAB40B (RAB40B, member RAS oncogene family)
- RABGGTB (Rab geranylgeranyltransferase subunit beta)
- RNF19B (ring finger protein 19B)
- RNGTT (RNA guanylyltransferase and 5'-phosphatase)
- RUFY3 (RUN and FYVE domain containing 3)
- SACS (sacsin molecular chaperone)
- SDC2 (syndecan 2)
- SENP3 (SUMO specific peptidase 3)
- SGMS1 (sphingomyelin synthase 1)
- SHMT1 (serine hydroxymethyltransferase 1)
- SLC23A2 (solute carrier family 23 member 2)
- SLC27A6 (solute carrier family 27 member 6)
- SP100 (SP100 nuclear body protein)
- SPG21 (SPG21 abhydrolase domain containing, maspardin)
- SRSF11 (serine and arginine rich splicing factor 11)
- ST3GAL5 (ST3 beta-galactoside alpha-2,3-sialyltransferase 5)
- TAX1BP1 (Tax1 binding protein 1)
- TCF12 (transcription factor 12)
- TP53I11 (tumor protein p53 inducible protein 11)
- TRPC1 (transient receptor potential cation channel subfamily C member 1)
- TSFM (Ts translation elongation factor, mitochondrial)
- TXNL4A (thioredoxin like 4A)
- UBR5 (ubiquitin protein ligase E3 component n-recognin 5)
- UBXN8 (UBX domain protein 8)
- WDR47 (WD repeat domain 47)
- WRN (WRN RecQ like helicase)
- ZCCHC2 (zinc finger CCHC-type containing 2)
- ZER1 (zyg-11 related cell cycle regulator)
- ZNF200 (zinc finger protein 200)
- ZNF324 (zinc finger protein 324)
- ZNF580 (zinc finger protein 580)

Decreased expression (98):
AARSD1, ABHD14A, AGBL5, AP1S1, AP4M1, APH1A, BAX, BCAS4, CCNL2, CDC37, CDK5, CHKB, CLIC3, CLSPN, CRIP2, DBNDD1, DCPS, DDA1, DHX57, DNAJB2, DNMT3A, EDC3, ENO2, ENTPD7, FAAP24,
FAM222B, FAM86C1P, FANCE, FOXRED2, FSD1, GTPBP2, HIRA, HLA-DRB1, IFI35, INSIG2, KCNMB4, KCNS1, KL, LPCAT3, LYPLA2P1, MAGOH, MAP3K20, MED9, MFSD11, MPDU1, MRM1, MT3, MVD, NES, NUTF2,
OVGP1, PARP12, PCOTH, PIGQ, PLPP2, PODXL2, PPP1R14D, PRKCD, PRRG4, PSENEN, PSKH1, PSMC3, RIN1, RNF122, RNF19A, RORC, S100A9, SECTM1, SEMA4A, SH3BGRL3, SH3GLB2, SIRT2, SKI, SLC25A28, SLC2A8,
SMU1, SPAG7, SREK1IP1, SSR3, STX10, TH, TLN1, TMEM230, TNFRSF12A, TOMM22, TOP6BL, TRMU, TUBA3C, UBE2M, UBE2S, UBQLN4, UBTD1, UROS, VPS9D1, WDR25, XAB2, YIPF5, ZNF665
